CEP-33779
Homo sapiens, Harmonizome dataset LINCS L1000 CMAP Chemical Perturbation Consensus Signatures

Set type: small molecule perturbation
Association: gene-small molecule associations by differential expression of gene following small molecule perturbation
Measurement: gene expression by L1000 assay

Increased expression (5):
SNAP25, PCK2, XPOT, PYCR1, RFX5

Decreased expression (6):
- TK1 (thymidine kinase 1)
- E2F2 (E2F transcription factor 2)
- PLOD2 (procollagen-lysine,2-oxoglutarate 5-dioxygenase 2)
- AURKB (aurora kinase B)
- ZNF274 (zinc finger protein 274)
- ALDOC (aldolase, fructose-bisphosphate C)
